Organism: Homo sapiens
Source: Harmonizome dataset CMAP Signatures of Differentially Expressed Genes for Small Molecules
Set type: small molecule perturbation
Association: gene-small molecule associations by differential expression of gene following small molecule perturbation
Measurement: gene expression by microarray

Increased expression (100):
- ACAN (aggrecan)
- ADAM23 (ADAM metallopeptidase domain 23)
- ADAMTS7 (ADAM metallopeptidase with thrombospondin type 1 motif 7)
- ADCY1 (adenylate cyclase 1)
- ADCY2 (adenylate cyclase 2)
- ADGRG1 (adhesion G protein-coupled receptor G1)
- ADORA1 (adenosine A1 receptor)
- AIF1 (allograft inflammatory factor 1)
- ALDH4A1 (aldehyde dehydrogenase 4 family member A1)
- APBA3 (amyloid beta precursor protein binding family A member 3)
- APC (APC regulator of Wnt signaling pathway)
- ATP6AP2 (ATPase H+ transporting accessory protein 2)
- BLZF1 (basic leucine zipper nuclear factor 1)
- BORCS6 (BLOC-1 related complex subunit 6)
- CA1 (carbonic anhydrase 1)
- CACFD1 (calcium channel flower domain containing 1)
- CADM3 (cell adhesion molecule 3)
- CASP10 (caspase 10)
- CD247 (CD247 molecule)
- CD5 (CD5 molecule)
- CEACAM7 (CEA cell adhesion molecule 7)
- CHI3L1 (chitinase 3 like 1)
- CLEC3B (C-type lectin domain family 3 member B)
- COL11A2 (collagen type XI alpha 2 chain)
- CROCC (ciliary rootlet coiled-coil, rootletin)
- CST4 (cystatin S)
- DAGLA (diacylglycerol lipase alpha)
- DEPDC5 (DEP domain containing 5, GATOR1 subcomplex subunit)
- DPF1 (double PHD fingers 1)
- DRD2 (dopamine receptor D2)
- EXOC6B (exocyst complex component 6B)
- GAB1 (GRB2 associated binding protein 1)
- GAP43 (growth associated protein 43)
- GLRA3 (glycine receptor alpha 3)
- GOLGA6A (golgin A6 family member A)
- GPATCH4 (G-patch domain containing 4 (gene/pseudogene))
- GPR19 (G protein-coupled receptor 19)
- GPR68 (G protein-coupled receptor 68)
- GRIK2 (glutamate ionotropic receptor kainate type subunit 2)
- GYPB (glycophorin B (MNS blood group))
- HDAC11 (histone deacetylase 11)
- HDAC6 (histone deacetylase 6)
- HIC2 (HIC ZBTB transcriptional repressor 2)
- HLA-DPA1 (major histocompatibility complex, class II, DP alpha 1)
- HNF1B (HNF1 homeobox B)
- HOXB6 (homeobox B6)
- ICA1 (islet cell autoantigen 1)
- IFNA16 (interferon alpha 16)
- IGFBP1 (insulin like growth factor binding protein 1)
- IGKV3-20 (immunoglobulin kappa variable 3-20)
- ITGA7 (integrin subunit alpha 7)
- JUND (JunD proto-oncogene, AP-1 transcription factor subunit)
- KIF25 (kinesin family member 25)
- KLK13 (kallikrein related peptidase 13)
- LGALS4 (galectin 4)
- LHX2 (LIM homeobox 2)
- LILRA2 (leukocyte immunoglobulin like receptor A2)
- LPAR4 (lysophosphatidic acid receptor 4)
- LPCAT4 (lysophosphatidylcholine acyltransferase 4)
- MAPRE3 (microtubule associated protein RP/EB family member 3)
- MEG3 (maternally expressed 3)
- MFAP3L (microfibril associated protein 3 like)
- MGAT3 (beta-1,4-mannosyl-glycoprotein 4-beta-N-acetylglucosaminyltransferase)
- MLC1 (modulator of VRAC current 1)
- MOBP (myelin associated oligodendrocyte basic protein)
- MYRF (myelin regulatory factor)
- NAB2 (NGFI-A binding protein 2)
- NCOR2 (nuclear receptor corepressor 2)
- NGDN (neuroguidin)
- NRF1 (nuclear respiratory factor 1)
- NRXN2 (neurexin 2)
- PACSIN3 (protein kinase C and casein kinase substrate in neurons 3)
- PGAP4 (post-GPI attachment to proteins GalNAc transferase 4)
- PMEL (premelanosome protein)
- PPIL2 (peptidylprolyl isomerase like 2)
- PTEN (phosphatase and tensin homolog)
- PTK2B (protein tyrosine kinase 2 beta)
- RHO (rhodopsin)
- RIBC2 (RIB43A domain with coiled-coils 2)
- RND2 (Rho family GTPase 2)
- SAMD4B (sterile alpha motif domain containing 4B)
- SARM1 (sterile alpha and TIR motif containing 1)
- SCAND2P (SCAN domain containing 2 pseudogene)
- SH2D2A (SH2 domain containing 2A)
- SLC2A5 (solute carrier family 2 member 5)
- SORBS1 (sorbin and SH3 domain containing 1)
- SYK (spleen associated tyrosine kinase)
- TBX2 (T-box transcription factor 2)
- TMT1A (thiol methyltransferase 1A)
- TRPV6 (transient receptor potential cation channel subfamily V member 6)
- TUBA3C (tubulin alpha 3c)
- TUBA4B (tubulin alpha 4b)
- TYRO3 (TYRO3 protein tyrosine kinase)
- URB1 (URB1 ribosome biogenesis factor)
- VCL (vinculin)
- VEZT (vezatin, adherens junctions transmembrane protein)
- ZNF235 (zinc finger protein 235)
- ZNF747 (zinc finger protein 747)
- ZNF768 (zinc finger protein 768)
- ZSCAN2 (zinc finger and SCAN domain containing 2)

Decreased expression (98):
- APOLD1 (apolipoprotein L domain containing 1)
- ARL15 (ARF like GTPase 15)
- ATAD5 (ATPase family AAA domain containing 5)
- BAG4 (BAG cochaperone 4)
- BBS7 (Bardet-Biedl syndrome 7)
- BCKDHA (branched chain keto acid dehydrogenase E1 subunit alpha)
- BMP15 (bone morphogenetic protein 15)
- BTBD8 (BTB domain containing 8)
- C1orf56 (chromosome 1 open reading frame 56)
- CCDC69 (coiled-coil domain containing 69)
- CCDC85C (coiled-coil domain containing 85C)
- CCNT1 (cyclin T1)
- CDK3 (cyclin dependent kinase 3)
- CDKN2D (cyclin dependent kinase inhibitor 2D)
- CHRM3 (cholinergic receptor muscarinic 3)
- CISH (cytokine inducible SH2 containing protein)
- CLDN15 (claudin 15)
- CLSPN (claspin)
- CRYBB2P1 (crystallin beta B2 pseudogene 1)
- CWF19L1 (CWF19 like cell cycle control factor 1)
- DCAF17 (DDB1 and CUL4 associated factor 17)
- DCBLD2 (discoidin, CUB and LCCL domain containing 2)
- DDIT4 (DNA damage inducible transcript 4)
- DDX60 (DExD/H-box helicase 60)
- DEPTOR (DEP domain containing MTOR interacting protein)
- DIP2A (DIP2 acetate--CoA ligase A)
- EDIL3 (EGF like and discoidin domains 3)
- F3 (coagulation factor III, tissue factor)
- FAM186A (family with sequence similarity 186 member A)
- FCF1 (FCF1 rRNA-processing protein)
- FER (FER tyrosine kinase)
- FXN (frataxin)
- GATC (glutamyl-tRNA amidotransferase subunit C)
- GIT1 (GIT ArfGAP 1)
- GLCE (glucuronic acid epimerase)
- GMEB1 (glucocorticoid modulatory element binding protein 1)
- GNA13 (G protein subunit alpha 13)
- H2AC14 (H2A clustered histone 14)
- H3C3 (H3 clustered histone 3)
- HOXC4 (homeobox C4)
- IFI6 (interferon alpha inducible protein 6)
- IFT54 (intraflagellar transport 54)
- IRAK4 (interleukin 1 receptor associated kinase 4)
- JCAD (junctional cadherin 5 associated)
- KCNN1 (potassium calcium-activated channel subfamily N member 1)
- KIRREL1 (kirre like nephrin family adhesion molecule 1)
- KLF13 (KLF transcription factor 13)
- KLF2 (KLF transcription factor 2)
- LIME1 (Lck interacting transmembrane adaptor 1)
- LMNB1 (lamin B1)
- LNPEP (leucyl and cystinyl aminopeptidase)
- LOC390998
- LYRM2 (LYR motif containing 2)
- MACF1 (microtubule actin crosslinking factor 1)
- MAGEH1 (MAGE family member H1)
- MFHAS1 (multifunctional ROCO family signaling regulator 1)
- MFSD6 (major facilitator superfamily domain containing 6)
- NCS1 (neuronal calcium sensor 1)
- NFKBIL1 (NFKB inhibitor like 1)
- NOL10 (nucleolar protein 10)
- NPY1R (neuropeptide Y receptor Y1)
- OR7E47P (olfactory receptor family 7 subfamily E member 47 pseudogene)
- OSR2 (odd-skipped related transciption factor 2)
- PAIP2B (poly(A) binding protein interacting protein 2B)
- PKD1L1-AS1 (PKD1L1 antisense RNA 1)
- POLL (DNA polymerase lambda)
- PRR7 (proline rich 7, synaptic)
- PUS7L (pseudouridine synthase 7 like)
- R3HCC1L (R3H domain and coiled-coil containing 1 like)
- RECQL4 (RecQ like helicase 4)
- RFTN1 (raftlin, lipid raft linker 1)
- RPL13P5 (ribosomal protein L13 pseudogene 5)
- RPL23AP32 (ribosomal protein L23a pseudogene 32)
- RRN3 (RNA polymerase I transcription factor RRN3)
- SEC61A2 (SEC61 translocon subunit alpha 2)
- SLC25A28 (solute carrier family 25 member 28)
- SLC29A2 (solute carrier family 29 member 2)
- SLC3A1 (solute carrier family 3 member 1)
- SMAD5 (SMAD family member 5)
- STEAP4 (STEAP4 metalloreductase)
- SUGCT (succinyl-CoA:glutarate-CoA transferase)
- SUPT3H (SPT3 homolog, SAGA and STAGA complex component)
- TFAP4 (transcription factor AP-4)
- THRAP3 (thyroid hormone receptor associated protein 3)
- TMA16 (translation machinery associated 16 homolog)
- TMEM209 (transmembrane protein 209)
- TMEM242 (transmembrane protein 242)
- TMEM8B (transmembrane protein 8B)
- TMOD3 (tropomodulin 3)
- TRIM25 (tripartite motif containing 25)
- UGGT1 (UDP-glucose glycoprotein glucosyltransferase 1)
- UNC119 (unc-119 lipid binding chaperone)
- ZBTB38 (zinc finger and BTB domain containing 38)
- ZMAT5 (zinc finger matrin-type 5)
- ZNF606 (zinc finger protein 606)
- ZNF671 (zinc finger protein 671)
- ZNF675 (zinc finger protein 675)
- ZNF816 (zinc finger protein 816)

Gene set: flumequine-5104
